AF-72-PP21_0.1uM
Homo sapiens, Harmonizome dataset NIBR DRUG-seq U2OS MoA Box Gene Expression Profiles

Dose=0.1uM, Donepezil, Acetylcholinesterase Inhibitors targeting ACHE (Novartis, 3152)

Link: https://pubchem.ncbi.nlm.nih.gov/compound/3152
Set type: drug perturbation
Association: gene-drug perturbation associations by differential expression of gene following drug perturbation
Measurement: gene expression by RNA-seq

Increased expression (2):
IRF3, RPL23

Decreased expression (2):
- KIF9 (kinesin family member 9)
- MSI2 (musashi RNA binding protein 2)
